# AMIGO3

Organism: Homo sapiens
Source: Harmonizome dataset CM4AI KOLF21J CRISPRi Gene Perturbation Atlas
Set type: gene perturbation
Association: gene-gene perturbation associations by differential expression of gene A following perturbation of gene B
Measurement: gene expression by RNA-seq

adhesion molecule with Ig-like domain 3.  (NCBI Entrez Gene Database, 386724)

Increased expression (242):
ATP13A4, CARD16, FGD2, CDH5, MS4A4E, LIPH, ENTHD1, KLRK1, BSND, ANKRD22, PRICKLE4, CD209, NR1H4, CFAP70, ELAVL4, KLF17, FAM3D, ZNF98, ACR, P2RY6, PMPCA, RNF151, COL19A1, COX4I2, HRH1,
TSGA10, DCAF4L1, TRIM73, SLC39A5, TNFAIP3, STRA8, BIRC3, TRA2B, GNAT3, SPP2, METTL2B, GNG13, MMP20, C19orf38, MYOM3, CELA3B, PDYN, PRODH2, HGF, VSTM2A, ZNF560, CSTL1, PAX8, LRG1, OPRL1,
GPR22, CYP27B1, PCDHA8, SPMAP1, ALDOB, PTH1R, GBP6, GBP3, CAPN9, PNLIPRP1, VGLL3, CEACAM8, PROC, BDKRB2, OR52E4, HTD2, PLAAT2, CIMIP2B, SPMIP11, SPMIP9, FAM240C, STRIT1, GREP1, SMIM31, EZHIP,
CFAP299, TMEM225B, TEX46, CFC1, ZNF705A, SLC9A3, GZMM, BAZ2A, TFEC, C10orf67, IDO2, IL31RA, CD47, LOC124905976, TRIM60, PCDHB10, FAP, FAM186A, ABCA9, SDR16C5, HNF1B, LTK, SOAT2, WNT9B, PLEK2,
TARM1, PGA4, PGA3, CLEC17A, PRB4, ADGRF5, PCDHGB5, ACOX2, LRRC46, LRRC43, PPP1R14C, MYF5, TEKT2, VWA7, GLYATL3, DUSP26, PYHIN1, TBPL2, CTXN2, ACKR2, GSTT2B, SIRPG, TEX12, TOPAZ1, SIAH3,
CEACAM16, P2RX1, KCNK9, ARHGAP20, S100A14, C11orf91, QNG1, CDHR2, DNAJC17, BPIFB1, OAZ3, F2RL2, FAM177B, PCDHGA3, HCRT, NUPR1, KCNN4, VWA3A, GAGE10, CCL17, COX7B2, DNAH10, GABRB1, CERKL, EVPLL,
GABRR2, HMX3, ERAP2, FGF9, RNASE7, PRSS21, CHRND, TEX29, FAM81B, SNAI2, PSD2, CD34, NPB, TLDC2, UFSP1, OIT3, ITGAM, UPK1A, SPAG6, FAM9B, SLC36A2, LOC102724877, STRC, SSH3, MRGPRX3,
SPINT1, UBXN10, SMIM17, CGA, TRPM8, GCM2, APOL6, WFDC10A, RNF224, MT1M, CCDC166, SLC34A3, PSEN2, MSANTD1, NKPD1, RIBC1, CDCP2, NYX, CSKMT, TMEM150B, E2F7, ADAMTS4, ARF6, STRADA, SLC25A36,
SLC17A8, TIMM29, OPTC, PNP, MAMLD1, NOXA1, C11orf52, ERLEC1, RWDD1, FDX2, STX4, NTSR1, E2F1, SMARCE1, FLNB, FGD3, CALML4, PARS2, SETD5, TAF4, GUSB, FBXW5, CPSF3, ZCCHC4, NOTCH2,
NSUN2, ZBTB11, BMPR1B, TVP23B, CATSPERB, PLLP, DNAH3, CCDC85A, RBAK, SEC23A, EPS8, MYCBPAP, NCAPD2, IL1RAPL2, RAB11B, LSM14B, NUP54

Decreased expression (109):
FAM156A C19orf73 WAS WDR53 HAL PRDX5 ICAM4 IZUMO1 TMEM213 PXN BBS5 SMARCA1 TRAM1L1 KCNJ10 PXT1 UCN JAG1 ITIH6 CIITA TNFSF13 C11orf86 ZNF792 HSD3B7 GMFG OR6A2
CRIP1 ZBTB32 IL6R SLC25A45 NOD1 ADAM32 HLA-DPB1 SLC22A25 SLITRK1 DMC1 MAP3K19 VPS28 PRKN RAG1 POU6F2 PNLIPRP2 VWA2 ALKBH2 SVOP MESP1 PRRC2C PSMB9 NUTM1 BTNL2 CFAP45
CCDC175 NBPF8 RTL5 ALAS2 APOB PRR3 LEKR1 ZNF541 GPR12 TMEM190 ZNF529 TMC7 GTF3C6 JAKMIP1 TUBB2A ELN RHCE HBEGF KLF7 GDPD4 CLCN1 KDM1B RNF207 LYRM9 RNF149
MBD3 EFNB2 TCERG1 FCF1 CD99 NAP1L2 CPD EIF4A1 TSSK6 CD37 BMP7 LIMS2 SLC67A1 CFAP73 ARMC1 ABCC1 CSTF1 BACE1 TUBGCP5 KIF20A ADGRG6 SPATA7 SPINK5 NARS2 DOCK3
ANK3 MYO19 GLYATL1 GRIN2D ZNF501 STK11 PNMT THNSL1 XPR1
